Organism: Homo sapiens
Source: Harmonizome dataset Tahoe Therapeutics Tahoe 100M Perturbation Atlas
Set type: drug perturbation
Association: gene-drug perturbation associations by differential expression of gene following drug perturbation
Measurement: gene expression by RNA-seq

Increased expression (100):
MCL1, SMOC1, NFAT5, COPA, ARIH1, RAB7A, POTEF, P4HB, WAC, TBC1D8, IGFBP3, LOC102724023, ZFAND3, PHLDB2, BRD2, POLR2A, SAMD4A, PDLIM5, PCBP2, CCNL1, SETD5, PDE4D, FMNL2, HLA-B, IL6,
TAF15, FNDC3B, ZSWIM6, DOCK4, ABL2, PM20D1, NTN4, ZNF207, NDRG1, DOCK5, RBM39, PDE10A, HLA-A, ARHGAP26, TRA2A, RPS29, RCOR1, CNOT1, HNRNPC, EPAS1, SPRED2, SOD2, SEC31A, USP36, CYP24A1,
BMP6, RAB31, ABTB2, GBE1, TTC3, ZEB1, FBXO11, AGAP1, DDX39B, INTS6, KYNU, MT1X, HERC4, AKAP13, TOP1, DSCAM, NRG1, HDAC9, GOLGA4, AKAP9, HERPUD1, HSPA9, ADM, ARF4, ZNF638,
SRP54, SPIRE1, HELZ, MED13, COG5, NUMB, ANKRD11, EXT1, FUS, ATXN1, MAP4K4, PITPNC1, MEF2D, MSN, DENND4A, VMP1, STAT3, ADAM17, CYB5R3, CUL3, HIVEP2, TRAF3, DIP2B, RICTOR, RABGEF1

Decreased expression (100):
TMSB10, HSP90AA1, GAPDH, VIM, AKAP12, TM4SF1, MT2A, HSP90AB1, HSP90B1, TFPI2, AHNAK, TXNRD1, RPL23, RPL19, HSPA5, TOP2A, YWHAZ, COXFA4L3, PTMA, S100A6, STC1, DYNC1H1, RPL26, KLF6, CAVIN1,
RAD21, ASPH, SPTBN1, IER3, ENO1, RACK1, BASP1, RPS19, TPD52, MKI67, RPL18, FTL, CFLAR, RPL12, LGALS1, RPL4, ERO1A, NAP1L1, NPM1, RPL3, DST, SLC38A2, KIF5B, RPL8, CANX,
TPI1, RPS21, TPT1, PYGL, RPS12, PLOD2, YBX1, TUBB, RPLP1, RPL32, CALM2, LANCL1, ACTR2, RPL7, HSPA8, RPS17, ITGB1, CENPF, AP2B1, ANXA2, LDHA, MYL12A, RPL17-C18orf32, TAGLN2, MYL12B,
CCT5, ANLN, ITGA2, HNRNPU, IQGAP1, TMEM123, YWHAE, RPLP0, MATR3, PRKDC, MTHFD1L, LOC112694756, THBS1, GNAS, GPRC5A, H1-0, HNRNPA2B1, ARL6IP1, FGB, SF3B2, KCNQ5, RPS3, RPS4Y1, ETS1, ACTG1

Set: Temsirolimus_NCI-H2030
Temsirolimus perturbation in NCI-H2030 cell line (Tahoe Therapeutics)
